BRD-K36363294_I-BET151_HT29_24_h_3.33_um
Homo sapiens, Harmonizome dataset LINCS L1000 CMAP Signatures of Differentially Expressed Genes for Small Molecules

Set type: small molecule perturbation
Association: gene-small molecule associations by differential expression of gene following small molecule perturbation
Measurement: gene expression by L1000 assay

Increased expression (69):
1060P11.3, AKR7A2, ASMTL, CCDC85B, CCDC92, CDKN1A, CEMIP2, CPNE3, CTSB, CYP1B1, DDX3Y, DUSP10, EDNRB, EFNB2, EIF1AY, EIF4G3, FAM50A, FUCA1, FZD7, GOLGA8H, GPNMB, GPX1, GRN, GSN, H1-2,
H2AC6, H2BC12, H2BC5, HOOK2, HSPA1A, INSIG1, IQGAP1, JAG1, KAZN, KDM5D, KRT5, LGALS1, LGMN, MACF1, MAST2, MTSS1, MVP, MXRA7, MYCBP2, MYLK, NEAT1, NEU1, NOTCH2NLA, P4HA2, PALLD,
PNKP, RPS4Y1, SCAND1, SCPEP1, SIRT3, SLC16A6, SLC2A3, SQSTM1, STXBP1, SULT1A1, TANK, TAX1BP3, TLE1, TM7SF2, TNFSF10, TPP1, TUBA1A, TXNIP, WIPI1

Decreased expression (59):
ADGRG1, ANXA1, AQP3, ARHGDIA, BCAT1, BCHE, CALB1, CCDC86, CRYZ, DPH2, DUSP2, EFEMP1, FABP5, FSCN1, HLA-DPA1, HLA-DRA, HPGD, IARS1, IFRD2, IGF1, IPO5, JADE2, MAL, MAP3K5, MRPL3,
MSH6, MSLN, MTHFD1, MYC, NDUFAF4, NIBAN1, NMI, NOP16, NR1H2, P3H2, PAICS, PDLIM1, PFKP, PLA2G2A, PLBD1, PXMP2, PYCR1, RPP40, SET, SLC1A3, SLC35F2, SLC7A1, SLC7A5, SPRY2, SRM,
SRP72, STEAP3, TAGLN2, TIMM13, TIMM9, TRBC1, TRIM14, TSPAN8, XIST
